Organism: Homo sapiens
Source: Harmonizome dataset LINCS L1000 CMAP Signatures of Differentially Expressed Genes for Small Molecules
Set type: small molecule perturbation
Association: gene-small molecule associations by differential expression of gene following small molecule perturbation
Measurement: gene expression by L1000 assay

Increased expression (12):
1060P11.3, CD40, CSTA, CXCL1, DDX3Y, GABRP, KDM5D, MUC16, PHLDA2, RPS4Y1, TFF1, ZNF274

Decreased expression (35):
- STOM (stomatin)
- ATF3 (activating transcription factor 3)
- ALDH1A3 (aldehyde dehydrogenase 1 family member A3)
- LPAR1 (lysophosphatidic acid receptor 1)
- PDGFD (platelet derived growth factor D)
- SLPI (secretory leukocyte peptidase inhibitor)
- ZCCHC24 (zinc finger CCHC-type containing 24)
- AQP1 (aquaporin 1 (Colton blood group))
- A2M (alpha-2-macroglobulin)
- LAMP1 (lysosome associated membrane protein 1)
- LPL (lipoprotein lipase)
- ABCA8 (ATP binding cassette subfamily A member 8)
- CASP1 (caspase 1)
- MCOLN1 (mucolipin TRP cation channel 1)
- CD36 (CD36 molecule (CD36 blood group))
- CXCL14 (C-X-C motif chemokine ligand 14)
- PIK3R1 (phosphoinositide-3-kinase regulatory subunit 1)
- LAMA4 (laminin subunit alpha 4)
- CEACAM6 (CEA cell adhesion molecule 6)
- RGL1 (ral guanine nucleotide dissociation stimulator like 1)
- RBP1 (retinol binding protein 1)
- APOD (apolipoprotein D)
- SPARCL1 (SPARC like 1)
- MT1M (metallothionein 1M)
- MAP1B (microtubule associated protein 1B)
- SERPINI1 (serpin family I member 1)
- CAMK2N1 (calcium/calmodulin dependent protein kinase II inhibitor 1)
- CAST (calpastatin)
- SCG5 (secretogranin V)
- LGALS3BP (galectin 3 binding protein)
- GPI (glucose-6-phosphate isomerase)
- TIMP3 (TIMP metallopeptidase inhibitor 3)
- UCHL1 (ubiquitin C-terminal hydrolase L1)
- SLC26A3 (solute carrier family 26 member 3)
- PRKACB (protein kinase cAMP-activated catalytic subunit beta)

Gene list: BRD-K89329876_-666_HCC515_6.0_h_40.0_um
